BE-50-RK99_10uM
Homo sapiens, Harmonizome dataset NIBR DRUG-seq U2OS MoA Box Gene Expression Profiles

Dose=10uM, N-(4-tert-butylphenyl)-4-(isoquinolin-7-yl)isoquinolin-1-amine (Novartis, 11711142)

Link: https://pubchem.ncbi.nlm.nih.gov/compound/11711142
Set type: drug perturbation
Association: gene-drug perturbation associations by differential expression of gene following drug perturbation
Measurement: gene expression by RNA-seq

Increased expression (92):
- EIF4EBP1 (eukaryotic translation initiation factor 4E binding protein 1)
- BLVRB (biliverdin reductase B)
- RPLP2 (ribosomal protein lateral stalk subunit P2)
- SLC3A2 (solute carrier family 3 member 2)
- PHGDH (phosphoglycerate dehydrogenase)
- PYCR1 (pyrroline-5-carboxylate reductase 1)
- FTL (ferritin light chain)
- DDIT4 (DNA damage inducible transcript 4)
- SELENOM (selenoprotein M)
- ABHD14B (abhydrolase domain containing 14B)
- CYB5R3 (cytochrome b5 reductase 3)
- C19orf33 (chromosome 19 open reading frame 33)
- RPS9 (ribosomal protein S9)
- SLC1A5 (solute carrier family 1 member 5)
- ATF4 (activating transcription factor 4)
- SERF2 (small EDRK-rich factor 2)
- NDUFAF3 (NADH:ubiquinone oxidoreductase complex assembly factor 3)
- PHPT1 (phosphohistidine phosphatase 1)
- RPL18 (ribosomal protein L18)
- RABAC1 (Rab acceptor 1)
- RPL18A (ribosomal protein L18a)
- RPS18 (ribosomal protein S18)
- SHMT2 (serine hydroxymethyltransferase 2)
- RPS21 (ribosomal protein S21)
- TNNI3 (troponin I3, cardiac type)
- SURF1 (SURF1 cytochrome c oxidase assembly factor)
- TIMM44 (translocase of inner mitochondrial membrane 44)
- APRT (adenine phosphoribosyltransferase)
- SQSTM1 (sequestosome 1)
- RPS19 (ribosomal protein S19)
- RPS15 (ribosomal protein S15)
- HSPB1 (heat shock protein family B (small) member 1)
- PCK2 (phosphoenolpyruvate carboxykinase 2, mitochondrial)
- SNRPD2 (small nuclear ribonucleoprotein D2 polypeptide)
- NDUFS8 (NADH:ubiquinone oxidoreductase core subunit S8)
- NENF (neudesin neurotrophic factor)
- ASS1 (argininosuccinate synthase 1)
- FES (FES proto-oncogene, tyrosine kinase)
- RPL29 (ribosomal protein L29)
- DHPS (deoxyhypusine synthase)
- RPS5 (ribosomal protein S5)
- RPLP1 (ribosomal protein lateral stalk subunit P1)
- RPL19 (ribosomal protein L19)
- MRPL13 (mitochondrial ribosomal protein L13)
- HCFC1R1 (host cell factor C1 regulator 1)
- COX5B (cytochrome c oxidase subunit 5B)
- CSRP1 (cysteine and glycine rich protein 1)
- COX8A (cytochrome c oxidase subunit 8A)
- PPIB (peptidylprolyl isomerase B)
- COX6B1 (cytochrome c oxidase subunit 6B1)
- GPX4 (glutathione peroxidase 4)
- CHAC1 (ChaC glutathione specific gamma-glutamylcyclotransferase 1)
- NDUFB7 (NADH:ubiquinone oxidoreductase subunit B7)
- TMSB10 (thymosin beta 10)
- RPL28 (ribosomal protein L28)
- NDUFA3 (NADH:ubiquinone oxidoreductase subunit A3)
- POLR2I (RNA polymerase II subunit I)
- PRDX5 (peroxiredoxin 5)
- C12orf57 (chromosome 12 open reading frame 57)
- SESN2 (sestrin 2)
- RPL38 (ribosomal protein L38)
- MZT2B (mitotic spindle organizing protein 2B)
- PHB2 (prohibitin 2)
- RPL35A (ribosomal protein L35a)
- DPM3 (dolichyl-phosphate mannosyltransferase subunit 3, regulatory)
- RPL37 (ribosomal protein L37)
- MAGED2 (MAGE family member D2)
- RPS27 (ribosomal protein S27)
- VPS28 (VPS28 subunit of ESCRT-I)
- RPS11 (ribosomal protein S11)
- HDAC5 (histone deacetylase 5)
- RHOC (ras homolog family member C)
- S100A9 (S100 calcium binding protein A9)
- ATP6V1F (ATPase H+ transporting V1 subunit F)
- TIMM17B (translocase of inner mitochondrial membrane 17B)
- DHRS3 (dehydrogenase/reductase 3)
- TRIP6 (thyroid hormone receptor interactor 6)
- DNPH1 (2'-deoxynucleoside 5'-phosphate N-hydrolase 1)
- RPL36 (ribosomal protein L36)
- ELOB (elongin B)
- MDK (midkine)
- NUPR1 (nuclear protein 1, transcriptional regulator)
- MZT2A (mitotic spindle organizing protein 2A)
- RPL32 (ribosomal protein L32)
- PRRX2 (paired related homeobox 2)
- ECI1 (enoyl-CoA delta isomerase 1)
- EIF3C (eukaryotic translation initiation factor 3 subunit C)
- KRT17 (keratin 17)
- EIF3G (eukaryotic translation initiation factor 3 subunit G)
- MYL6 (myosin light chain 6)
- GRINA (glutamate ionotropic receptor NMDA type subunit associated protein 1)
- SNX8 (sorting nexin 8)

Decreased expression (25):
TGM2, SCD, TOP2A, RRM2, DCBLD2, CIAO2A, RAN, ATP5PB, YWHAQ, LSM14A, TFRC, ATP5PF, HNRNPDL, PPA1, PHLDA1, PCLAF, PGK1, MAGEA3, GHITM, DNAJC13, KCNJ3, GLS2, PIK3C2A, HSD17B7, UBL4A
